LJP007 HCC515 24H-NVP-TAE226-3.33
Homo sapiens, Enrichr library LINCS L1000 Chem Pert

Set type: genes differentially expressed after treatment with a drug or compound
Resource: https://clue.io/

Up-regulated or higher (65):
- SLC44A4 (solute carrier family 44 member 4)
- SULT1A1 (sulfotransferase family 1A member 1)
- HSD17B11 (hydroxysteroid 17-beta dehydrogenase 11)
- MAOB (monoamine oxidase B)
- CYP4B1 (cytochrome P450 family 4 subfamily B member 1)
- OXA1L (OXA1L mitochondrial inner membrane insertase)
- SERINC3 (serine incorporator 3)
- IGF1R (insulin like growth factor 1 receptor)
- EIF4B (eukaryotic translation initiation factor 4B)
- BGN (biglycan)
- TPP1 (tripeptidyl peptidase 1)
- MSLN (mesothelin)
- TSC22D3 (TSC22 domain family member 3)
- CAPN1 (calpain 1)
- P4HTM (prolyl 4-hydroxylase, transmembrane)
- AKR1C1 (aldo-keto reductase family 1 member C1)
- NQO1 (NAD(P)H quinone dehydrogenase 1)
- CCPG1 (cell cycle progression 1)
- SLC7A11 (solute carrier family 7 member 11)
- SEL1L3 (SEL1L family member 3)
- HDAC6 (histone deacetylase 6)
- RGS10 (regulator of G protein signaling 10)
- AKR1C2 (aldo-keto reductase family 1 member C2)
- GMPR2 (guanosine monophosphate reductase 2)
- AKR1C3 (aldo-keto reductase family 1 member C3)
- NUPR1 (nuclear protein 1, transcriptional regulator)
- H1-0 (H1.0 linker histone)
- KLHL24 (kelch like family member 24)
- EPHX1 (epoxide hydrolase 1)
- PLXNB1 (plexin B1)
- GCNT3 (glucosaminyl (N-acetyl) transferase 3, mucin type)
- BPIFA1 (BPI fold containing family A member 1)
- PGGHG (protein-glucosylgalactosylhydroxylysine glucosidase)
- DEPTOR (DEP domain containing MTOR interacting protein)
- MAPT (microtubule associated protein tau)
- LCN2 (lipocalin 2)
- MEF2C (myocyte enhancer factor 2C)
- FGB (fibrinogen beta chain)
- AKR1B10 (aldo-keto reductase family 1 member B10)
- PLXNC1 (plexin C1)
- CPD (carboxypeptidase D)
- UBE3B (ubiquitin protein ligase E3B)
- MYO1D (myosin ID)
- ADAM28 (ADAM metallopeptidase domain 28)
- NNMT (nicotinamide N-methyltransferase)
- RAB4A (RAB4A, member RAS oncogene family)
- CP (ceruloplasmin)
- FGG (fibrinogen gamma chain)
- SLC34A2 (solute carrier family 34 member 2)
- NEAT1 (nuclear paraspeckle assembly transcript 1)
- TXNIP (thioredoxin interacting protein)
- S100P (S100 calcium binding protein P)
- BHLHE41 (basic helix-loop-helix family member e41)
- ALCAM (activated leukocyte cell adhesion molecule)
- SCNN1A (sodium channel epithelial 1 subunit alpha)
- SYNE2 (spectrin repeat containing nuclear envelope protein 2)
- CA12 (carbonic anhydrase 12)
- SLPI (secretory leukocyte peptidase inhibitor)
- ATP9A (ATPase phospholipid transporting 9A)
- CTSD (cathepsin D)
- F13A1 (coagulation factor XIII A chain)
- POLR1D (RNA polymerase I and III subunit D)
- DHCR24 (24-dehydrocholesterol reductase)
- DNAJC12 (DnaJ heat shock protein family (Hsp40) member C12)
- VAT1 (vesicle amine transport 1)

Down-regulated or lower (88):
- ALDH1A2 (aldehyde dehydrogenase 1 family member A2)
- AREG (amphiregulin)
- ARL4A (ARF like GTPase 4A)
- ARL4C (ARF like GTPase 4C)
- ATP1A2 (ATPase Na+/K+ transporting subunit alpha 2)
- AUTS2 (activator of transcription and developmental regulator AUTS2)
- BMAL2 (basic helix-loop-helix ARNT like 2)
- CADM1 (cell adhesion molecule 1)
- CCNA2 (cyclin A2)
- CD24 (CD24 molecule)
- CDK1 (cyclin dependent kinase 1)
- CDO1 (cysteine dioxygenase type 1)
- CHIC2 (cysteine rich hydrophobic domain 2)
- COTL1 (coactosin like F-actin binding protein 1)
- CREM (cAMP responsive element modulator)
- CSRP2 (cysteine and glycine rich protein 2)
- CXCL1 (C-X-C motif chemokine ligand 1)
- CXCL14 (C-X-C motif chemokine ligand 14)
- CXCL8 (C-X-C motif chemokine ligand 8)
- DDX3Y (DEAD-box helicase 3 Y-linked)
- DIRAS3 (DIRAS family GTPase 3)
- DKK1 (dickkopf Wnt signaling pathway inhibitor 1)
- DTL (denticleless E3 ubiquitin protein ligase adapter)
- EFEMP1 (EGF-like fibulin extracellular matrix protein 1)
- EGFR (epidermal growth factor receptor)
- EIF1AY (eukaryotic translation initiation factor 1A Y-linked)
- EPHA3 (EPH receptor A3)
- EREG (epiregulin)
- EZH2 (enhancer of zeste 2 polycomb repressive complex 2 subunit)
- FABP1 (fatty acid binding protein 1)
- FABP5 (fatty acid binding protein 5)
- FANCI (FA complementation group I)
- FGF2 (fibroblast growth factor 2)
- FOSL1 (FOS like 1, AP-1 transcription factor subunit)
- GINS1 (GINS complex subunit 1)
- GPM6B (glycoprotein M6B)
- HBEGF (heparin binding EGF like growth factor)
- HILPDA (hypoxia inducible lipid droplet associated)
- HMGB2 (high mobility group box 2)
- IGF2BP3 (insulin like growth factor 2 mRNA binding protein 3)
- IGFBP3 (insulin like growth factor binding protein 3)
- IL13RA2 (interleukin 13 receptor subunit alpha 2)
- LRRN3 (leucine rich repeat neuronal 3)
- MCM6 (minichromosome maintenance complex component 6)
- ME2 (malic enzyme 2)
- MELK (maternal embryonic leucine zipper kinase)
- NES (nestin)
- NFIB (nuclear factor I B)
- NR1H2 (nuclear receptor subfamily 1 group H member 2)
- NRIP1 (nuclear receptor interacting protein 1)
- PAICS (phosphoribosylaminoimidazole carboxylase and phosphoribosylaminoimidazolesuccinocarboxamide synthase)
- PAK1IP1 (PAK1 interacting protein 1)
- PCNA (proliferating cell nuclear antigen)
- PDE4B (phosphodiesterase 4B)
- PDGFRA (platelet derived growth factor receptor alpha)
- PDLIM1 (PDZ and LIM domain 1)
- PHKA1 (phosphorylase kinase regulatory subunit alpha 1)
- PHLDA1 (pleckstrin homology like domain family A member 1)
- PLK2 (polo like kinase 2)
- PNMA8A (PNMA family member 8A)
- PTN (pleiotrophin)
- PTPRZ1 (protein tyrosine phosphatase receptor type Z1)
- PUS7 (pseudouridine synthase 7)
- RAMP1 (receptor activity modifying protein 1)
- RFC2 (replication factor C subunit 2)
- RPS4Y1 (ribosomal protein S4 Y-linked 1)
- RRM2 (ribonucleotide reductase regulatory subunit M2)
- RUBCNL (rubicon like autophagy enhancer)
- SFRP1 (secreted frizzled related protein 1)
- SLC1A3 (solute carrier family 1 member 3)
- SLC5A6 (solute carrier family 5 member 6)
- SLCO4A1 (solute carrier organic anion transporter family member 4A1)
- SMC4 (structural maintenance of chromosomes 4)
- SOX9 (SRY-box transcription factor 9)
- SPRY2 (sprouty RTK signaling antagonist 2)
- STK17A (serine/threonine kinase 17a)
- TFRC (transferrin receptor)
- TM4SF1 (transmembrane 4 L six family member 1)
- TMEM158 (transmembrane protein 158)
- TNC (tenascin C)
- TRIP13 (thyroid hormone receptor interactor 13)
- TSPAN13 (tetraspanin 13)
- TSPAN8 (tetraspanin 8)
- TUBB2A (tubulin beta 2A class IIa)
- TUBB2B (tubulin beta 2B class IIb)
- TYMS (thymidylate synthetase)
- WWTR1 (WW domain containing transcription regulator 1)
- YRDC (yrdC N6-threonylcarbamoyltransferase domain containing)
